Organism: Homo sapiens
Source: Enrichr library LINCS L1000 Chem Pert
Set type: genes differentially expressed after treatment with a drug or compound
Resource: https://clue.io/

Up-regulated or higher (265):
ABCA5, ABCA6, ABCC5, ACSBG1, ACSF2, ACTG1, ADAP2, ADD3, ADRA2A, AGO2, AHNAK, AIMP2, AK2, AKAP13, AKR1B1, AKR1C3, AKT2, ALDH18A1, ALG12, AMACR, ANGPTL2, ANKRA2, ANXA11, APEH, APMAP,
APOC1, APPBP2, AQP1, AQP7, ARHGAP19, ARHGAP22, ARHGEF3, ARID5B, ARRB2, ART1, ASIC2, ATG10, ATP11A, ATP2B1, ATP2B3, ATP2B4, ATP2C1, ATP5F1D, ATP6V1C1, ATRAID, ATRX, ATXN10, ATXN2L, AURKA, AZIN1,
B4GALT4, BAHCC1, BAIAP2, BAZ2A, BCKDK, BCL10, BCL11B, BCL2, BCL2L10, BCLAF1, BHLHE40, BLVRB, BMP7, BNIP3, BRD4, BRS3, BTN3A2, BUB1, C6orf15, CA4, CA7, CACNG4, CACNG5, CALM1, CAMK1D,
CAMK1G, CAPG, CAPN10, CARD10, CARMIL1, CAV2, CBX3, CCDC106, CCDC22, CCL19, CCL5, CCND1, CCR2, CCR9, CD244, CD47, CDC14B, CDC20, CDC40, CDC42EP4, CDH10, CDHR1, CDK12, CDK13, CELF2,
CEP72, CEP76, CERS4, CGGBP1, CHD4, CHD8, CHMP1B, CHN2, CHP2, CLDN7, CLDND1, CLN5, CLN8, CNPPD1, CNPY2, COL10A1, COL1A1, COL4A3, COLGALT2, COMMD8, CTBP2, CTNNAL1, CYLD, CYP3A7, DAZAP2,
DBH, DDIT4, DDX28, DHRS7, DLEC1, DMD, DNAL4, DOCK5, DPM2, DPYSL3, DTNB, EBLN2, EDEM3, EHMT1, EIF1B, EIF4E, EIF4E2, EIF4EBP2, EIF5B, ELAVL1, EMC7, EN1, ENDOU, ENPP1, EPB41L3,
ERAP1, ERLIN1, ESR1, F11R, FAIM, FAM149B1, FAM153A, FANCI, FBXL12, FDFT1, FGF5, FMO2, FOSL1, FOXC2, FOXF1, FZD3, GGPS1, GINS4, GMCL1, GNL3LP1, GPATCH1, GPR137, GRAMD1B, GRN, GTF2H2B,
GTF3A, GTF3C2, HCG4, HDAC6, HEMK1, HERC6, HERPUD1, HFE, HGF, HKDC1, HLA-DRB4, HLF, HNF4G, HNRNPAB, HOXA1, HSD17B11, HSPA13, HSPB1, IGSF9B, IL4R, IPO5, IPO9, IQGAP1, ITGA5, ITM2B,
JPT2, KCND3, KCNJ3, KIF2C, KRT5, KXD1, LAMB4, LAMP5, LAP3, LHCGR, LOX, LRRC14, MLN, MMP16, MRPL20, MTCL1, MVB12B, MYCBP, NABP1, NALF1, NCK2, NFKBIA, NOP14-AS1, NTHL1, NUP62,
NUSAP1, PCM1, PGGT1B, PIGH, PMM2, PNMA2, PPIL2, PPWD1, PRKAG2, PRPF18, PSIP1, PSMB8, PSRC1, PTK2B, RAC2, RAP1GAP, RBM6, REEP5, RFX5, RNMT, SH3BP5, SLC5A6, SMNDC1, SPAG7, SPEN,
SYK, SYNGR3, TANC2, TGFB3, TMEM230, TNPO2, TP53, TRAPPC3, UBQLN2, URI1, UTP14A, VAV3, VGLL4, XBP1, ZNF768

Down-regulated or lower (93):
ABCD1 ABHD6 ABRAXAS2 ACTL7A ADAM20 AFF1 AGGF1 AGPAT2 AKAP13 AKT3 AMBN ANKRD49 AOAH AP3S2 ATIC ATP2A2 ATP2A3 BABAM2 BBLN C6orf62 CAPNS1 CBLL1 CCL22 CDH2 CENPN
CHIC2 CHRNA2 CLTB CMPK1 COCH COL4A3 COPB2 CPNE3 CYP2E1 DDB2 DDX27 DGCR6L DGCR8 DRD2 EBP EFCAB14 EHD2 EIF3A EPS8L1 ERG28 FAM120A FASTKD1 FCER2 FGFR2 FN1
FZD9 FZR1 GABBR2 GABPB1-IT1 GFPT1 GRM4 HEXIM1 HMBS HSPG2 ICAM3 IFI44L IFT81 IGF2BP2 IL17RC IL6ST ILRUN JMJD7 KDM4A LSR NALF2 NPY6RP NR1H2 OXCT1 PGGHG PLCB3
PLXND1 PRKAR1A PRSS23 RAB15 RFC5 RRN3 SYNE2 TADA3 TAF7L TAPBPL TBC1D31 TCF21 TEAD3 TMEM97 TP53BP1 TRIM13 TRPM3 WASHC4

Set: CPC006 MCF7 6H-ingenol 3, 20-dibenzoate-10.0
